Organism: Homo sapiens
Source: Enrichr library Diabetes Perturbations GEO 2022
Set type: genes differentially expressed in disease samples or models against controls
Resource: https://appyters.maayanlab.cloud/#/Gene_Expression_T2D_Signatures

Up-regulated or higher (207):
SLC40A1, ZFHX4, NLRX1, MARVELD1, SAMD10, FZD7, LRRC15, RGMA, ADORA1, TLR1, APLNR, TMEM221, NR1H4, ANXA8, MAGIX, ENTPD6, ZBTB32, PER3, PRSS8, LLGL2, CD274, FUT4, PPP1R3D, LAMA4, RBFOX2,
FGF16, STYX, PATZ1, APCDD1, SACK1A, KCNAB3, CTTNBP2, IGFALS, DGAT2, MAP3K9, KCTD19, ID4, S1PR5, IQCE, SLC1A5, TOR4A, FGD1, ABHD16B, NAPEPLD, SYDE2, SH3PXD2A, CEP78, ARSI, THEM6, P2RX5,
CHST15, DTX2, BAHCC1, STAT5A, ZSCAN30, RASL12, GRIP1, PRSS53, G0S2, WNT11, APC2, SSPN, ADCY9, SNCAIP, KCNQ4, CMA1, GPR87, MPP2, WDR6, IRX5, LCN2, ASCL1, MYCL, HOXA4, CDK6,
CDH2, HYAL1, SKIDA1, DUSP14, CLCN2, IKZF2, PLEKHH3, SIX5, ZBTB12, ZPBP2, FAM13A, EPN2, KLHDC7A, SUCNR1, TFAP4, NUGGC, PADI1, PXDN, POLM, NTHL1, PAQR7, CCR10, AMPD2, RASL10A, LMTK1,
GEMIN6, LEP, PCDHB8, RGS9BP, TTLL2, CCNJ, SPP1, GPR135, KISS1R, MAP7D2, SLC7A4, CHST12, IFT56, CARD14, KBTBD11, ITGA11, RNF182, FIGN, TNK2, ZDHHC12, ENO2, CCNO, MYBPH, CNTNAP1, VAT1L,
ZBTB14, RUFY4, MC3R, BTG3, CABP4, SLC22A12, HOXD9, CHAD, CYB561A3, KATNAL2, FANCF, JAG1, IGSF8, HAS2, HOXA9, LIPT2, ARRDC2, LRRC10B, WNT5A, PELI3, PIK3R1, APOL6, FRAT1, SRGAP3, ADAMTS6,
HCAR1, KBTBD13, SRRM3, DNAJC28, RBM20, BIVM, GPR152, KLHL42, SH3YL1, TMEM25, PPP1R3B, MID1IP1, IRF6, SCNN1G, INSL3, TVP23A, MUC1, BCL7A, FGFR2, CBX2, GRAMD1B, SESN1, NRXN2, GDF5, GRID2,
CEBPA, ADRA1D, ZYG11A, ENKD1, FAM217B, LRRC7, SPSB1, AP3M2, FRK, HOXA1, RCOR2, NR3C2, ABCC2, QTGAL, CCDC142, SREBF1, SIM2, SYCP2, NINL, RTKN, RAB40B, NRTN, SLC10A5, ANKEF1, UHRF1,
BTBD18, DPF3, AHDC1, PUS7L, PARD6B, NKAIN1, ITIH4

Down-regulated or lower (202):
HSPA1A GLOD5 TRIB3 MYBPC1 ACTA1 GOT1 HSPA8 OSCAR MFSD2A NES SPHK1 FGF21 OPTC CASQ1 CD3G TPCN2 MYOT SCO2 SOCS2 ADAMTS1 PLAUR FOS KCNH6 ACTN2 SLC25A25
CHAC1 ERCC1 HSPB7 IFRD1 LIPG PERM1 CLDN23 SLC24A5 DUSP1 PGAM2 GAS1 ABRA MAP3K8 HMOX1 MYH2 ENPP6 LRRC52 UGP2 COL7A1 DUSP8 ADGRF3 MROH8 NRBF2 TRIM66 AKAP12
ADAM2 CST7 SLC7A1 IRS2 PLK3 RIPK3 HAL TNNT3 TMEM140 HCCS BDH1 FBXO43 KCNH1 EGR1 SAT1 TNNC2 HSPA1B EFHC2 NEB LRRC73 SPEG CTH GALNTL6 DHRS9 BCL6B
SLC18A1 ACKR3 SEMA3F GK SLC20A1 KCNC4 ALPK3 TNFRSF12A SGK2 PPP1R15A TMEM82 DNMT3L IRF4 GEM DNAJA1 FAM117A NR4A3 MALL NR4A1 SASH1 UPP1 XIRP2 NFIL3 CARS2 GADD45G
PDE4B DNAJB9 RYR1 YY2 LAMC2 MAK JUN PPARGC1A DDI2 DIO2 RBP7 DNAH10 SLC15A2 ACSL3 MYH4 PDCD1 HPX CFAP69 BAG3 CHKA KCNE4 PGF PPP1R3G SLC3A2 USP13
MYL4 CHST8 TUBB2A SERPINE1 PLEKHN1 TRIM63 TM4SF20 EQTN CKM PSAT1 SIK1 NOXRED1 ANKRD33B ANKRD9 CDT1 AHSG ELL3 GLA ARHGEF19 DUSP6 P4HA1 ARC KLHL31 PPP1R3A HSPH1
TTPA TIMD4 PAPPA HILPDA PITX3 NR4A2 ATF3 PPM1J NRARP PLEKHM2 LIPH ABI3 DNAJB1 HSPB1 RAB20 OTOA DUSP16 SLC7A5 TTN PVALB NNMT HSP90AA1 ADGRG3 P2RY10 CDK15
MRAP2 MTHFD2 DGKB GPR27 B4GALNT2 PCBD1 ACTN3 DGKG CDKN1A MBOAT1 ATF4 APOLD1 LAMB3 CLDN1 CYTIP GPRC5A ATP2A1 ADCY8 CEND1 SLC7A8 PIGR CLDN5 PZP TECTB CHRNB3
MAFF TNNI2

Set: GSE135391 RoomTemp-vs-Cold Old Mm BAT
Study: GSE135391
